Organism: Homo sapiens
Source: Harmonizome dataset LINCS L1000 CMAP Chemical Perturbation Consensus Signatures
Set type: small molecule perturbation
Association: gene-small molecule associations by differential expression of gene following small molecule perturbation
Measurement: gene expression by L1000 assay

Increased expression (222):
ATP13A3, KTN1, MCFD2, TIMP3, ERO1A, LMO7, CWC25, OLFML3, VGLL3, RAD21L1, KRT12, PLS3, ADAM9, ECM2, HEG1, NUP205, EIF3E, BCLAF1, SLC4A1AP, LPAR2, ATRN, RNPS1, VEGFA, SATB1, PPP1CB,
PHKB, B3GALT2, LCOR, PLAAT1, TAF7, MBIP, GOLGA4, MYLK, TCEAL4, TNS1, LRP6, LUM, ENOX2, SNX24, UFSP2, FERMT2, OLR1, HSD17B6, CTBS, TLR5, ARSJ, EFCAB14, SPATA6L, SCRN3, ZNF23,
MSTN, SLC25A36, CPSF4, MBD4, SCUBE3, RET, FGF12, ZNF214, DDX1, LRRC31, POLR1F, UBR2, APOOL, UBE2E1, FPGT, NFASC, EDEM3, PLA2G1B, WNT2B, RGS5, RGS4, POGK, NABP1, MSL3, PDZRN3,
CDH11, TMED7, GNG12, DDR2, UTP18, DERA, DCAF6, MUC1, MSH6, MINAR1, POLR2C, B4GALT4, SUMO1, TCF4, MFAP5, TENM4, ARHGEF26, ATG10, FAM163A, CCL7, MTHFD2L, SERPING1, SLC35B1, CRISP3, CPEB3,
COL3A1, HADHB, GNL2, C1QB, TRIM23, SMG1, GBE1, VEGFC, KNL1, GLRA3, METTL18, MPHOSPH10, WAC, LMCD1, LRRC2, LARP4, PHF3, EXOC6B, EPRS1, NSD3, ABCA11P, TMED5, AOC3, STAB1, CYFIP1,
PSMG1, SLCO2B1, CEP170, ME1, STK38L, PJA2, UBA2, GMNN, XIAP, THBS2, APC, HPS5, NIN, CRYBA2, ARCN1, MRPL33, RAP1A, CDC5L, IL1RAPL2, ZNF302, PRKN, SLC1A1, PURG, MFN1, RABGAP1,
CLIP1, TAF1B, CSNK1G3, PLAGL2, IL1A, JAG1, TBCB, PACRG, HAND1, IFI16, ZHX3, CCND1, SSPN, HAS2, SMC4, CYP39A1, MS4A4A, INTS12, GALNT7, NUMB, GP6, C2orf68, PCYOX1, MEIS1, USP47,
NCOA3, IQGAP1, PRSS12, GLRX, PRP4K, HIPK3, LRRC59, NUCB2, MAP3K4, DST, SNX13, PDGFRB, CALCOCO2, MAP3K5, TP53BP2, ACTR10, PFDN2, MYH11, CCT4, PAM, TPM1, PSMA3, BCAS2, MSR1, RRN3,
RNF13, UIMC1, CSF2, RINT1, ZBED4, DENND2B, CEACAM6, ANKRD12, DNASE2B, NEMF, ACTA2, NAA50, FBXO34, SEC63, PLSCR4, AHCTF1, AVIL, FAM32A, ANKS1A, FCHSD2, TRAPPC11, PDGFC

Decreased expression (356):
WHRN, SERTAD3, CHMP4A, STK25, TEX264, RPS14, AFP, B3GNT4, CBFA2T3, DTYMK, HPS1, GRM4, FKBP1B, NUDT18, USP19, BCL2L1, CGB3, ZHX2, ACVRL1, ZBTB24, ADAMTS13, RPL37, GPR137, THAP4, PHYHIP,
GIT1, MAZ, CNMD, SPAG11B, SNAPC2, IGSF1, PRRG2, HTR1A, ZSCAN2, TYRP1, ATP5F1D, CAPN10, SCAND2P, CASZ1, C11orf21, RPSA, ZNF446, COL9A3, MMP17, CXCR1, F3, TEX13B, GPR143, OPLAH, H1-1,
CEND1, ALPG, ECE2, SHMT1, ABHD11, ZFYVE9, CLDN11, IL18BP, SLC22A14, EN2, PITX3, TPSG1, RPS29, PRKCG, NCDN, KIR3DL3, TNN, APEH, EGOT, AMBP, ASIC2, SLC6A12, MAP3K10, THOP1, IL5RA,
DDN, CYB561D2, ERF, IDUA, GFRA3, DOK3, AURKB, ZBTB44, ABCA2, HAAO, GRINA, BRD9, CD8B, CFAP410, COPS7B, CLDN6, MATN4, ARR3, TMEM59L, KDELR1, LINC01260, POM121, ARF5, MAPK4, SLC25A30,
TRIM46, FBXO2, CAMK1, CCDC57, COL18A1, IGFLR1, PGAP2, CHRNB2, NPHS1, SERHL2, C2orf72, CD8A, RBFOX1, FOXH1, RPLP1, HTR1D, SMO, THRB, CASP5, TARBP2, CRYBB2, TOM1L2, LHX1, NSG1, SCN1B,
CHPF, VRTN, APOE, MCRS1, NRIP2, HBQ1, LORICRIN, PHB2, TAF6L, MTF2, OCA2, OR7C2, ANO2, KLF1, ACADS, LIM2, WDR25, ADRA2B, PRKACB, SLC66A2, COL17A1, UROS, TMEM176A, PPP2R2D, SYTL2,
GRIN2C, RNF186, MZT2A, EMC9, APOM, SHARPIN, MXD4, FGFR3, GDPD2, YPEL1, LIPE, DSC1, KIR2DS4, LCN1, RELN, NAGPA, SLC47A1, POU5F1B, PLGRKT, ASPSCR1, MEOX1, KCNIP2, REM1, SLC29A3, KCTD17,
H2AC14, P3H1, MIR124-1HG, PPDPF, TRAPPC14, GRIK5, PHLDA3, SLC67A1-AS, PRAF2, NHLH1, SMPD2, SLC49A3, EFCAB6, GPR137B, GPR88, ELAC2, ADGRE3, ATXN7L1, HTR3A, GSK3A, TNFRSF21, LY6G6C, CCDC9, RNF185, AFF2,
HJURP, GDPD3, VWA7, HRH2, FRAS1, NBR2, ZNF771, DMTN, LGI2, ARHGAP4, UBTD1, TSSC4, GSDMD, TRIM17, OXCT2, ALDH4A1, PTDSS2, DNAH3, CHST5, SLC22A2, HYI, SULT4A1, CDSN, PDZK1, PPP1R17,
CAPN9, ATP7B, NNAT, ATOX1, TUBB4A, PRR34, SLC5A2, GDF2, SCNN1D, ABHD17A, NSMF, OPRD1, ARHGEF9, FMO1, DLEC1, ZNF839, TCF3, PKD2L1, NTRK3, DNASE1L2, MYCNOS, FAT2, RNPEPL1, POU2F1, KRT2,
POMC, GRIN1, BOK, FBXL8, KIF5C, WNT4, ADGRG2, NKX2-5, GPX4, FGF6, SULT1B1, PCDHGA9, GPS1, RFX2, ITIH2, CIB2, TBC1D17, ALOXE3, FAM110D, NMRK2, ATN1, PRKAR2B, HRH3, PSTPIP1, KL,
DNAAF11, KDM4C, NECTIN2, TEX28, LMX1B, ATF5, SLC68A1, DHRS7B, PPM1H, XRCC1, CLDN3, CACNA1E, MADCAM1, GATA1, CHP2, CNP, PTENP1, HEY2, DHRS12, TP53TG1, TPSD1, POU3F1, TNFRSF10C, FGF18, AKR1C1,
FSD1, ABCG4, PPP1R7, ZNHIT2, SLC22A6, BCL7C, KANSL3, FKBP8, CRLF1, BBLN, ILKAP, C1orf115, ADAM11, RNF115, MFNG, SYT1, PRF1, FZD9, C2CD2, ASIP, KCNK12, PRR5, EVX1, DNPEP, PLCH2,
LOC283683, TGFBI, RPS27A, ARHGDIG, FASN, PDCD1, KLK14, POMT2, BEST1, CLMN, ALOX15B, NHERF4, RGS12, HYDIN, ADM2, KLRD1, A1CF, MTNR1B, ALAS2, GRK1, FRMD1, DNM3, ABCD1, CHMP6, ADPRH,
SLC16A8, YBX2, INO80D, POLM, AQP7, MYCL

Gene list: BRD-K76742876
